BC-06-IL96_10uM
Homo sapiens, Harmonizome dataset NIBR DRUG-seq U2OS MoA Box Gene Expression Profiles

Dose=10uM (Novartis)

Set type: drug perturbation
Association: gene-drug perturbation associations by differential expression of gene following drug perturbation
Measurement: gene expression by RNA-seq

Increased expression (2):
MYL6, RBP1
